Gene set: Polycomb-Associated Phf19 Hematopoietic Status GSE135283 1
Species: Mus musculus
Database: Enrichr library RNAseq Automatic GEO Signatures Mouse
Study: GSE135283
Set type: genes differentially expressed between conditions of a GEO RNA-seq study

Up-regulated or higher (250):
Smtnl1, Prdm16, Spry1, Pde1b, Igdcc4, Rasip1, Foxa3, Tox, Ebi3, AIM1, Klhdc8b, Tle2, Cyp2j9, Dennd6b, Lhcgr, Cbx7, Spata13, Acot1, Palld, Snn, Fcgrt, Arl3, Itsn1, Gm13123, Sema6c,
Podnl1, Gm10167, Coq8a, Ldb2, Axl, Cldn5, Cx3cl1, Gfi1, Gprc5b, Akt2-ps, Laptm4b, Boc, Phf1, Man1c1, Kifc2, Fosl2, Evc2, Sh3bp4, Krt7, Unc45b, Cracr2b, Gm4735, Mb21d2, Gm44503, Rhbdf1,
Slc16a9, Clec1a, Tmem191, Phf19, Chst2, Gm973, Prss41, Procr, Habp4, Raver2, Bend5, Noxa1, Mapk12, Klf9, Edar, Rin2, Tecpr1, Thsd1, Camkk1, Rps2-ps10, Clip3, Hid1, Slc26a11, Sh3bp5, Pygm,
Myof, Ptpn21, Gas6, Fzd4, Nfatc2, Patj, Rps2-ps6, Fgfr3, Mecom, Osgin1, Tsc22d3, Ankrd13d, Col4a1, Efna1, Cfp, Gstm1, Fam219a, Rab11fip3, Atp6v0c-ps2, Catsperg1, Mamdc2, Lrrn4, Cd1d2, Chrnb1, Sncaip,
Gab1, Mn1, Arhgef3, Robo4, Ndrg4, Ankrd63, Cish, Rasgef1b, Vegfc, Adamts10, Runx1t1, Zfp521, Sult1a1, Sgsm1, Tmem154, Rplp0-ps1, Mettl27, Sfrp1, Adrb2, Arid5a, Gata3, Clec14a, Kcnip3, Ifi211, Rps3a3,
Ctsf, Klc3, Rtkn, Ptger4, Coro2b, Syde1, Eps8l2, Pisd-ps1, Abcb1a, Ptafr, D630039A03Rik, Efnb2, Gsta4, Tspan9, Apbb1, Dusp4, Irf6, Smagp, Gm14165, Dennd1c, RP23-179K7.3, Gm8730, Gnb1, Prnp, Ltb,
Tro, Rgl1, Gpi-ps, Cdkn1c, Sack1g, Slc22a17, Gimap3, Pik3ip1, Zfp612, Dll4, Col4a2, Mthfr, Trib3, Ablim1, Pea15a, Ecscr, Fndc4, Pitx2, Tinagl1, Pde9a, Cpxm1, Paqr5, Chd3, Rab3il1, Vdr,
Zfr2, Pcdhga7, Gdpd3, Plk2, Serpinf1, Hgfac, RP24-229E19.1, Card10, Cercam, Npr2, Pde2a, Sgpl1, Rab6b, Cnrip1, Map4k2, Ccm2l, Kazald1, Plxna3, Fgd5, Rarb, Rcsd1, Csad, Gm9625, Tcf7l2, Rps3a2,
Rundc3a, Gem, Dock6, Tnfrsf14, Mylip, Ptges, Ppfibp2, Rab35, Ror2, Rora, Mras, Klk1b22, Gm8146, Vill, Bicdl1, Ifi204, Echdc2, Ccn3, Dnah1, Fbxo27, Rnps1-ps, Ltbp4, Lamb2, Tnfrsf25, Tbc1d8, Rusc2,
Cyp26b1, Ccl27a, Tns2, Fads3, Cnot12, Ptk2, Ypel3, Il6st, Map3k3, Tcf7l1, Ccdc149, Sfxn3, Igf2r, Arhgef10, Rapgef3, Ndn, Marcks, Shroom3, Smarcd3, Bcar3, Plpp3, Cpt1c, Mturn, Pgr

Down-regulated or lower (250):
Ache, Adgrg3, Adgrl1, Alox12, Alox5, Amd2, Anp32e, Aqp1, Aspm, Atoh8, Atp1b2, Atp5f1c, Atp5f1e, Baz1a, BC002163, Birc5, Bmp2k, Bora, Brip1, Btg2, Btnl9, Bub1, Ca1, Calml4, Camta1,
Capza1-ps1, Card9, Cavin2, Cbx3, Ccna2, Ccnb1, Cd180, Cd9, Cdc25c, Cdc42ep5, Cdk1, Cdk6, Cdv3, Cenpa, Cenpe, Cenpf, Cenpl, Chn2, Chsy3, Ckap2l, Cks2, Clec4d, Clnk, Cnn3, Cox18,
Cox5a, Cox7a2, Cox7c, Crip1, Cst7, Ddi2, Ddias, Dhfr, Dhrs3, Diras2, Dlgap5, Dnah12, Dnajc6, Dus4l, Dut, Dynll2, Dynlt1a, E2f8, Edaradd, Ehd3, Eif3m, Endod1, Eps8l1, Ezh2, F2r,
F2rl2, Fabp5, Ffar2, Fgf3, Fignl1, Fus, Gdf3, Gen1, Gins1, Glrp1, Gm10036, Gm10259, Gm10705, GM11518, Gm11914, Gm11942, Gm12174, Gm12250, Gm12901, Gm15725, Gm28661, Gm37348, Gm5641, Gm6166, Gm7488,
Gm8116, Gmnn, Gnb4, Gp1bb, Gucy1b1, H1f5, H2-Ob, H2ac13, H2ac7, H2az1, Hint1, Hspe1, I830077J02Rik, Ifi27, Ifi47, Il12a, Irag1, Itgb3, Itgb6, Kcna3, Kcnj5, Kel, Kif14, Kif15, Kif20b,
Knl1, LHFP, Lhfpl2, Lims1, Lmnb1, Lrr1, Lrsam1, Lsm12, Ltbp1, Mad2l1, Magoh, Manf, Max, Mfsd2b, Mgat5, Mki67, Ms4a3, Mtch2, Mvb12b, Nap1l1, Nasp, Ncapg, Ncoa4-ps, Ndufa3, Ndufb5,
Nkg7, Nlk, Nlrp6, Nop10, Nop58, Nudt7, Nuf2, Optn, Orc1, Orc6, P2ry1, Paip1, Parpbp, Pbk, Pbx1, Pclaf, Pcyt1b, Pdap1, Pdcd4, Pde10a, Pdzph1, Pf4, Plac8, Plau, Plek,
Plk4, Pole2, Polh, Ppbp, Ppih, Prkca, Proser2, Prps1, Cap1, Psma5, Ptges3-ps, Rab27b, Rad18, Rap1b, Recql, Rer1, Rfc4, Rgs10, Robo3, RP23-62O7.9, Rpl35a, Rpl36al, Rpl36a, Rps3a1, Rrm2, Samd14,
Saxo6, Scin, Scp2-ps2, Sem1, Sla, Serinc3, Serpinb1a, Serpine2, Sgo1, Shcbp1, Ska1, Slc14a1, Slc14a2, Slc16a10, Slc22a3, Slc35d3, Slc45a3, Slc9a9, Slpi, Snca, Snrpd1, Snrpe, Sntb1, Sntb2, Snu13,
St8sia6, Stard4, Stil, Stx11, Syce2, Tbc1d9, Thbs1, Tipin, Tmem14c, Tmem97, Tmod1, Tomm5, Top2a, Treml1, Tspo2, Tuba8, Tulp4, Txn1, Ubash3a, Ube2c, Ufsp1, Uxt, Blm, Zmynd19
